OVOL2
Homo sapiens, Harmonizome dataset LINCS L1000 CMAP CRISPR Knockout Consensus Signatures

ovo-like zinc finger 2.  (NCBI Entrez Gene Database, 58495)

Link: https://ncbi.nlm.nih.gov/gene/58495
Set type: gene perturbation
Association: gene-gene associations by differential expression of gene A following perturbation of gene B
Measurement: gene expression by L1000 assay

Increased expression (249):
MAGEA3, ADI1, KYNU, GATM, AMDHD2, MAGEA12, AQP3, MSX1, RCAN1, PCOLCE2, PI3, PRKCA, KRT15, LY6D, GSTA4, S100A7, KRT5, PRAME, TFPI, IGFBP2, RAMP1, CSRP3, IFIT1, PENK, ECI2,
IGFBP5, WNT5A, SLC47A1, PWP1, APOM, SORD, KRT13, MEIS1, PSMD10, LAGE3, UGT2B28, PROM1, RHCG, MAGEA1, CETN2, HERC5, PLCB1, SPRR2B, SH3YL1, FKBP11, RAP2C, LEF1, GABRP, MYO1C, NES,
ALDH5A1, ANO1, MDK, MTTP, PAH, DLEU1, LTBP1, MAP2K6, RGS2, VCAM1, NIBAN1, SPRR1B, EMP2, FGB, SERPINB3, TYRP1, KRT14, KRT16, BCAS3, TLCD3A, ATXN1, COPS2, CCDC59, USP11, AGT,
ZFP36L2, PDLIM1, SLC12A1, APOC3, CD59, PDGFRA, CXCL14, ALCAM, GNAS, USP18, IFI27, S100A2, SERPINA6, SERPINB4, TMOD1, PEX2, GPM6B, SLC25A1, KRT1, MATN2, RADX, SERPIND1, SNAP23, KLK11, CRYL1,
TM4SF1, AKAP7, SERPINI1, E2F2, PODXL, CYP3A4, APOB, SPRR3, APOA1, AMMECR1, QPRT, MRTFB, AMZ2, BCHE, NCOA1, H1-10, DEFB1, EYA2, NID1, RPS5, PDZRN3, SERPINA3, LAMC2, IL13RA2, C1RL,
CXCL6, PLPPR1, CPVL, PDLIM4, SCRG1, PDGFC, ALDH1A2, COPS7A, CNN1, IGFBP1, APOA2, GRIA2, DMD, FMO5, GGH, SULT2A1, DNAJB9, KRT6A, CA12, PLK1, SHLD2, EPAS1, GEM, CRIPT, HMGCS2,
NDN, PKIA, SPINK5, TMEM14A, JCHAIN, MAPK6, KRT6B, ADPRM, CHPT1, ESR1, FAM162A, DIO1, RRAGD, TMEM38B, GYPC, IL1RAP, NHS, R3HDM4, AKR1B10, PSCA, LYPD3, SLC33A1, PIP4K2A, MAT2B, MAGEB2,
PPP1R12A, POLE2, ERGIC2, CH25H, SPRR1A, TM2D3, VBP1, DIMT1, SLC39A4, GYG1, SRGN, LEPR, PLAT, NEDD4, TPTE, PIR, G6PC1, CYP3A5, PCSK1N, CLDN10, COL6A2, VWA8, CRISP3, PRKCQ, SUB1,
SELL, TM4SF4, GPX7, CCDC47, RBM34, BPGM, IL17RB, LDB2, GGPS1, PITPNC1, ODAM, BAALC, ANKRD46, TTR, TSNAX, BBOF1, BRINP3, SERPINA1, PRUNE2, CALML5, EFCAB11, SERPINC1, ENO2, RAB29, SCN3A,
COG2, DIPK1A, SMTN, PRR16, BMI1, HS2ST1, SEC24A, PITX3, SNCAIP, ALDOB, SIX2, FAXDC2, C1R, AFP, ANXA6, ADRB2, CHST11, ITGB4, PTPRZ1, MPHOSPH6, VAMP7, NXT2, F12, EFR3A

Decreased expression (250):
PCNA, NFKBIE, DHCR24, CYBB, NOP56, LIMCH1, HMGCS1, TMEM230, WSB1, RIN2, CDS2, IDH3B, ARHGAP29, RASSF2, NR4A2, ENC1, FN1, KRT18, DHDDS, EZR, CTBP2, SNX5, KIF1A, ITGAM, BTBD3,
PLK2, CILP, CXCL9, DTX4, H2AX, SIK1, TAGLN, PLAAT3, ADIPOQ, SIRPA, STX3, RNASE1, DACH1, CASP10, PRKAR2B, PHACTR2, CTSS, NVL, ITPA, ARNT2, IER5, SEMA6A, HSPA6, PLIN1, SCD,
PANK2, AUTS2, RCBTB2, AGR2, NSFL1C, S100A8, RAB11FIP1, CCND2, ATP1A2, DDRGK1, CEACAM6, NEFH, SCD5, PDIA4, FBXW12, KRT20, DDR2, CELF2, ST6GALNAC5, MNDA, ZNF160, ZNF721, PTPRE, SNRPB, THBS1,
TTC39A, CSNK2A1, ELANE, PTPRA, AMOTL2, VPS16, ZBTB20, FILIP1L, ESF1, AMIGO2, TOX3, CDS1, COL11A1, KAZN, APMAP, SEC23B, ATP8B1, ZNF395, ADAM9, ADGRF5, CITED2, HLA-DQA1, BHLHE41, NEAT1, COL10A1,
DAPK1, RGS16, DIP2A, CPB1, SOX4, PLXNC1, TYMS, PLCB4, DNAJA3, GPX1, CDH17, MICAL2, CNTN1, LST1, MEF2C, KIAA0930, TFPI2, SC5D, CPE, AREG, PXDN, C3, PIP, KIF16B, PDPK1,
RARRES1, NFE2L3, ANKRD11, DGKD, G0S2, SNRPB2, ALOX5, HYOU1, EIF5A, ZNF91, ANOS1, PFKFB3, CYP4B1, MTF2, HBEGF, OLR1, DCLK1, COMP, UNC13B, CD36, KCTD14, NASP, CLIC5, IRS2, MMP2,
MLXIP, ANXA3, TUFT1, MEG3, QSOX1, ACSL1, CAMP, CDH1, PNN, GUSBP3, PPP1R9A, MAP2K7, NBPF10, RNF24, NKX2-1, IFNGR1, ZNF611, TBC1D9, RBCK1, USP22, TOB2, OLFML2A, ADGRG2, RRBP1, DOCK9,
CYP2B6, MS4A1, FBN2, STK39, DSE, PRR11, MUC2, MAVS, EXOSC10, CD52, PELI1, SLC6A3, ADAP2, MCM7, CALCA, NPIPB3, MALL, MAP7, MMP9, NID2, LAT2, BSPRY, EREG, DDX21, MTUS1,
FNBP1L, BASP1, TRIM36, CD22, LMO3, ECHDC3, CPM, VAMP1, NXT1, FPR3, CCNL2, POLR1B, CRIM1, FIS1, HAUS2, DHCR7, PLA2G2A, CX3CR1, FRMD4B, NCF1C, IRF8, ESYT1, ME3, ENPP1, DEFA4,
MBOAT7, ELOVL5, MCM4, TCP1, CYP51A1, NIT1, BCAT2, PCDH9, NUCLEOLIN, NRIP3, CNNM4, TMC5, GJA1, HOXD1, ZBTB18, MS4A12, SPINT2, ABCC1, AQP8, OPHN1, TSPAN15, ABCA8, CNTNAP2, MAP7D1, NNMT
